ZNF846
Homo sapiens, CM4AI KOLF21J CRISPRi Gene Perturbation Atlas, Harmonizome

Up-regulated genes (221):
CFI PADI3 CLNK ONECUT2 DIPK1C LIMS2 TRPV6 N4BP1 ULK2 H3-7 C20orf204 ARMCX5-GPRASP2 ZNF440 OR51G2 RBM44 ZNF285 GLOD5 APOBEC4 RAB3B EFCAB12 MYL10 YIPF7 PCDHB6 ADGRF5 LRRC43
C22orf42 CYP2J2 RALA CNR2 CACNA1S NPIPA8 CLEC9A STAU2 PPP1R3G TENT5D CGB7 ADGRG3 CARNS1 OR14J1 H1-8 NPPC PLPP4 PLEKHG7 KCNK2 OR51M1 SLC46A3 C16orf89 P2RY2 SLX1A NECTIN4
TNNI3K FHL5 DLK2 TMEM181 MSMP TPH1 CTSS CCN3 VWA3A AGRP APOH LBX2 ITGB2 HLA-DPA1 OR10AG1 SYCP2 GPD1 GFRA3 C16orf78 CCDC70 FAHD2B NAA11 SP140L TNS4 FOXL1
LYZL6 CCL27 CACNG1 HTD2 SAG NLRC3 TMEM217 LARGE1 MISFA MYLK2 XPNPEP2 GRXCR1 SIM2 FOXN4 PPP1R27 STYXL2 STMND1 RNASE1 BIRC6 PROZ PABPC1L CD48 TAS2R19 RP2 TXNDC8
SLC32A1 IL19 SMIM31 SLC35G5 VAV1 CCR6 CLEC4A PLGLB1 ADAMTS20 IRF8 OPRL1 MRC1 KAZALD1 CRYGB CFAP157 CATIP FOSB CFAP97D1 TNFRSF18 FUT6 NOTCH2NLR TYROBP BCO1 PCDHB9 DUSP15
UMODL1 TBX20 AADACL4 SMO OPN4 ADSL DNAH8 GPR85 DRP2 RDH14 PDE1B IDH3A UGT2B17 RPEL1 FHL1 GJB2 A1CF IGIP SLC23A3 SHROOM1 ASB12 CLEC14A CNTNAP2 ZNF843 GRAP
KCNIP3 LTB4R2 FAM240A ZNF212 ACSM1 C8orf89 LPO CD68 MLXIP FNDC8 PNOC ESR1 LPA RNPS1 SPDYE17 PRG3 TFPI IL31RA AKNAD1 B3GNT6 DYNAP ZNF77 ADIPOQ FBXL22 XCL1
THPO ZBED6 PLAAT4 DEFB106B HCRTR1 CETP GMCL1 TACSTD2 GJA10 ROM1 BOP1 TFF2 SIRPB1 FOXC1 TMEM275 TTC36 DDAH2 ULBP1 NANOS2 MUC20 SECTM1 ACSL5 CRHBP HTR4 CALCA
ATM EGR3 HRH1 LOX SLC5A1 ADAM22 TMEM132E CLCA1 BPIFC DHH SON PPP1CB DSG1 ENPP3 KCNK9 COL15A1 RAD9B CNTN2 CDC42SE2 CPNE6 SASH3
